Organism: Homo sapiens
Source: Harmonizome dataset Carcinogenome Chemical Perturbation Carcinogenicity Signatures
Set type: small molecule perturbation
Association: gene-small molecule perturbation associations by differential expression of gene following small molecule perturbation
Measurement: gene expression by L1000 assay

Increased expression (100):
ABCC5, CIAO3, STIMATE, GPATCH8, SNAP25, HERC6, STAP2, RRS1, CHMP6, SMIM40, NSDHL, PEX11A, TIAM1, CEBPZ, NFATC4, MAP7, PRKCH, GPER1, CEBPD, SPRED2, CDC45, ZNF274, PHKG2, HYOU1, IKBKE,
USP7, GRHL2, XRCC3, EXD3, DCTD, RAPGEFL1, KRT13, HTR1E, IGFBP2, FOXJ2, PMM2, SSBP2, LDAF1, KCNF1, MAGEA6, PLXNA2, KRT24, GRTP1, POLR3C, EIF3CL, LOC100652777, ADH7, PCMTD2, MUC4, ARMC7,
RNLS, ATF7IP2, CHRNA2, RAD54L, CACNA1S, RARS1, RNF40, H2BC15, GNL1, ITGAE, COG4, CD40, CLCA4, ZNF324B, MAOB, DGCR6L, MYOC, ACVR2A, NKX3-2, DUOX2, RBM15B, ALS2CL, TNIP1, SPRR3, CDH22,
S100A14, ERN2, GPR32, ADH5, FAT2, PEAK1, ELAC2, SLC8B1, THAP4, RIBC2, SPACA9, IFT22, PCDHB11, KNOP1, PLEKHM2, IHH, SH3D19, NUBP2, POLR3E, CRYM, PAGR1, PTK2, NHERF2, EMC3, PTPRF

Decreased expression (33):
PCNA, GOLT1B, PGAM4, CD320, MAPK13, PEG10, ITFG1, AURKB, TOMM34, KHDC4, CCNB2, PROS1, TCTN1, AZGP1, SUPV3L1, RRP12, RNF167, CHMP2B, LRPAP1, IFT20, MBIP, COX8A, ADCY7, CTSD, ZNF586,
GATB, SIRT2, MT1H, C1GALT1, MT1E, ZNHIT2, BDH1, DVL2

Gene set: CRCGN011_HEPG2_24H:B21
gemfibrozil 10.05 um perturbation at 24 h in HEPG2 (Carcinogenome)
